Organism: Homo sapiens
Source: Harmonizome dataset LINCS L1000 CMAP Chemical Perturbation Consensus Signatures
Set type: small molecule perturbation
Association: gene-small molecule associations by differential expression of gene following small molecule perturbation
Measurement: gene expression by L1000 assay

Increased expression (252):
MSRA, URB2, RPIA, FBXO5, MTPAP, MCTP1, DEFA4, NEUROD6, RNF138, GTF3C4, BPI, CRYAA, KIF15, NOL11, SLC7A2, SFPQ, BTBD1, PARM1, MS4A3, UTP3, KPNA2, PTRH2, ODC1, BAG5, TRIM37,
DGCR5, RNASE3, AMD1, CEACAM8, AHSP, LARS1, DDAH1, CAMP, SNCA, PRG2, DDIT3, UTP20, ADGRA3, ARPC5L, GPR50, UBA5, SLC12A3, PGLYRP1, MTARC1, HOXA5, DBF4, CDC27, CERK, AKIRIN1, RRM2,
RGS6, ING3, RAB35, MAK16, HPD, PPP2R5E, LGMN, AJAP1, SRSF6, MRPL36, MAN1A2, SLC4A1, ALAS2, DEPDC1, RDH14, TTC27, GPRC5D, KRT38, NIP7, ATP2B3, CSTF3, ABCE1, SUB1, NPHS2, TNFSF18,
MMP8, BMP8A, KHDRBS3, USPL1, WDR3, TFB2M, PAXBP1, PRPS1, STIL, RNASEH2B, PRAMEF10, HAO2, FEN1, DNAJC9, HHEX, YRDC, C9orf40, DNASE1L3, EPB42, TFAM, SPRING1, KIFC1, FCGRT, CC2D2B, CDC6,
SMC6, RNASE2, OR2J2, ASPM, ART4, MOAP1, CCDC15, ENOSF1, PALS1, NCAPG, NOC3L, STRAP, DCLRE1B, RPS6KB1, SNU13, AIF1, CDK1, CLC, SHQ1, HJURP, TAL1, ZNF202, NHLH1, ZC3H14, CTSG,
FOXE3, KIF11, EXOSC9, HOXA4, COA7, NUDT21, CNGA1, DSN1, PTP4A1, GRIN1, SATB1, GPD1, GPR176, POLE3, PRPF38B, PSMD7, PHACTR2, KIF18A, HP1BP3, GTPBP4, NYX, ZWILCH, HBD, TIMM8A, SLC22A6,
USP14, KCMF1, RBM25, NCAPG2, UBA2, TXLNG, EIF2S1, GLRX5, ENSA, DDX18, GJD2, FGF22, GIPC2, BMX, ACP6, TACR1, RIC8B, AP1AR, TDG, SLC25A37, CD5L, NOCT, COPS3, MBNL3, CYP4A11,
DHDDS, AAK1, ISG20L2, CNTN2, KIF18B, TGFA, USP7, LZTFL1, TG, DNAJC7, SLC6A13, DNAAF5, UBE2G2, PUM3, GTSE1, TRAF6, CITED2, YTHDF1, MTMR12, PDSS2, EMC8, ADGRB3, MTHFD2L, GRWD1, UBE2N,
RLIG1, SAA4, RB1, EIF2D, HAUS3, HEATR3, GPR52, AZU1, UNG, PRLR, PRPF4, ENTR1, TAF5L, ETF1, RAP2C, RNF208, E2F6, SERPINB10, NUP88, SYNCRIP, HIRA, TOE1, SLC66A2, ADRB3, RIPK1,
PLOD2, NAA15, PTPRB, S100A12, ZZZ3, DHFR, SEH1L, ERCC6L, TIPRL, CYRIA, PLA2G2E, CD177, LSM14A, ZBTB38, CEP135, SLC27A2, PLPBP, FASTKD1, IL18R1, PTH1R, RABIF, SLC5A2, NEUROD2, ORM1, RCHY1,
MNDA, SMURF2

Decreased expression (188):
PDZRN3, METTL25B, ECH1, NPR2, SSPN, SPON2, BAZ2A, FBLN1, SMARCC2, TMEM74B, PSMB8, LRP4, DGKA, UBE2L6, ADAMTS3, FMOD, MED12, AHNAK, BCL9, RUFY2, ATXN1, NLRP1, ARAP1, ADGRG1, COLEC12,
POPDC3, PLAAT4, PCOLCE, ATP6V0E1, ABCG1, OSR2, S100A4, CTSF, AEBP1, C1QTNF3, AZGP1, LMCD1, CLN3, SERPING1, IFI16, SPG11, GALT, PGAP4, EFNA4, NIT1, ACVR1, PSMB9, PAFAH1B3, RAB5B, ORMDL2,
SNAI2, RASL12, CRIP1, ERBB3, FDFT1, EGLN3, IFT140, MPZL1, DPEP3, RRAS2, LDB1, KLK8, ARL4D, EPHB6, RGS20, AMDHD2, PDGFRB, PCBD1, GLI3, SNED1, ITGA5, ZMYND8, LAMTOR2, FLT3LG, WIZ,
NUPR1, CDC42EP4, DLX4, SKAP1, CAVIN3, ROR2, HPN, COL7A1, IDH1, LAMA4, PIAS3, TRPV2, GSTK1, NBL1, RSF1, PLEKHF1, SLC2A6, RECK, CSPG4, RABAC1, SRPX, ADNP, TMPRSS4, NOD2, CDKN2A,
FOSL2, TNK2, THBS3, DCN, CELSR1, BHLHE41, ANXA11, APOBEC3G, CRYBA2, CBLC, AP1G2, IGSF3, HSPB3, HABP4, AKR1C3, TRANK1, ITPR3, TEAD3, SP140, MN1, INHBA, CC2D1A, PCYOX1L, PLA1A, AKR1C1,
POLM, LOXL1, TBX1, DNPH1, SLC2A10, CIB1, ANXA4, NELFA, GLT8D2, PRSS12, NFATC1, GBP2, HLA-F, TPP1, WNT2B, DNPEP, CLEC2D, CTSA, MYO9B, GMIP, AKR1C2, IL1R1, SZT2, APOD, TNNT1,
CTSL, ACKR4, REC8, MXRA5, RAI2, LRFN3, HLA-C, CCR7, MRC2, PRR13, LRBA, OVOL2, LY6E, RPAP1, DYNC2H1, SIGMAR1, IFI35, SOX15, SEZ6L2, FAM50A, COL16A1, CLNS1A, BBS4, PPIEL, IRS1,
SLC12A8, FHIP2B, DKK3, PDCD4, NPY2R, ZNF83, PXN, LRP1, FN3KRP, COL6A1, ZNF334, CARS2, C14orf93

Gene list: BRD-K88418404
